Organism: Homo sapiens
Source: Enrichr library Drug Perturbations from GEO 2014
Set type: genes differentially expressed after treatment with a drug or compound
Resource: http://www.ncbi.nlm.nih.gov/geo/

Up-regulated or higher (157):
PLAAT3, HMGB3, SLC39A11, HNRNPR, SLC43A3, PCLAF, TPI1, ZWINT, TFRC, TUBB3, HLA-B, IMPDH2, XRCC6, EMP3, CYCS, NR2F2, CKS1B, ENO1, ANXA1, RPL23A, ZSCAN4, VDAC1, ADORA2B, CD74, NOL7,
PLAAT4, FTL, AKR1C3, BTG1, BNIP3, ALDOA, SERBP1, APLP2, CAVIN1, UGCG, SQSTM1, HMGB2, CDC42EP3, TUBB4B, SLC25A6, PFKP, PCBP2, FLNB, TOP2A, TSC22D1, RPL13AP5, TUBB, RPL7, KPNA2, MIB1,
S100A2, CPOX, CDCP1, CD44, MDH2, UBE2C, CFL1, RPL18, RPS19, DRAP1, SH3BGRL3, GPI, ENO2, YWHAQ, S100A6, RPL13, LITAF, CAV1, PSMA5, AKR1B1, SNORA64, HLA-A, CTBP2, USP14, MAP4,
CRA, H3P6, IL6, THBS1, CNN3, SNRPB, PRNP, CYP1B1, GADD45A, CCT8, TMEM158, PTTG1, P4HB, FTH1P5, SLIRP, POMP, CTNNAL1, IGFBP7, ACTB, CLDND1, CLTA, PMAIP1, RPS3, PGK1, DUSP5,
EEF1A1, PLIN2, TRAM1, FBL, HMGB3P30, TUBA1A, ATP5F1B, PPIF, TYMS, RASA1, DDX10, PPIA, PDP1, RAN, TUBA1B, FOSL1, CCDC85B, ARPC2, PSMB1, HNRNPD, RHEB, PLAU, GAPDH, HMGN1, SERPINE1,
SKP1, NDRG1, VDAC1P1, HNRNPAB, ODC1, RPS2, EIF6, DKK1, TUBA1C, ACLY, CSE1L, TXN, PRMT1, FLNA, BASP1, PALM2AKAP2, NME1, RPS10, C1QBP, HLA-C, ARHGAP29, RRM2, ANXA3, ACTG1, RPS14,
NQO1, PLAT, PFDN2, PHLDA1, HNRNPA1P27, C11orf58, UBB

Down-regulated or lower (107):
ATP2B4, IGFBP3, CTSL, SERPINA1, RHOBTB3, SMOX, MT1HL1, ESR1, ITGA6, NBL1, RPN2, PAPSS2, RNF19B, MT1H, TPT1, IER3, PSAP, PLAC8, RPS28, CD9, MT1G, RPL13A, PABPC1, MARCKSL1, CD63,
RPS10, RPL36A, VIM, RPL34, RGS10, HIGD1A, RPS27, PRSS23, NFKBIA, GPC1, EIF1, RAC2, TCIRG1, RPL3, CTSD, RDX, EEF2, TPD52L1, LGALS3, RPL31, MT2A, SAT1, SEMA3B, MT1E, MT1F,
LAPTM4B, RPL12, MUC1, BHLHE40, GSTO1, INHBB, CKB, RPS6, NHERF1, PTMA, CST2, PTMAP7, RAB5IF, LOX, MT1X, TIMP3, LOC100509764, GNAS, IGFBP4, HK1, PTTG1IP, HSP90B1, CST4, ZNF185, CST3,
KRT19, GLO1, RPL38, EEF1G, PDIA6, SERPINB6, AGR2, RPS29, HSPA1A, ITPK1, AGRN, ISG15, RPL4, PNPLA2, CEBPB, RPL7A, LAPTM5, GLRX, TFF2, SCD, HCG_1749005, CD59, RPS18, FN1, APLP2,
PDIA3, ATP1A1, TGFA, CCNI, S100A10, KIAA1755, TFF1

Set: estradiol homo sapiens gpl96 gse2251 chdir
Study: GSE2251
